Organism: Homo sapiens
Source: Enrichr library LINCS L1000 Chem Pert Consensus Sigs
Set type: genes differentially expressed after treatment with a drug or compound
Resource: https://maayanlab.cloud/sigcom-lincs/#/Download

Up-regulated or higher (250):
MSX1, FOLR1, SAP30, MAP2K1, NQO1, SCP2, DERA, BST2, PGK1, COL4A5, RBMX, ZNF395, TNF, ME2, MYL6B, AHNAK, KLF10, UGP2, ACAA2, GOLM1, BEX1, ITM2C, DUSP1, PDK1, CBR3,
SELENBP1, SLC4A4, CKB, ANPEP, PPFIA4, LY6E, ANP32A, ECI2, KEAP1, SOCS2, CYP26A1, LRP4, COXFA4L2, CA12, PLAC8, TNIP1, CADM1, HOXB6, AKR1C1, ZNF638, HEPH, EMX2, HMGB1, CRABP2, CD9,
TBL1XR1, MT1G, EGLN1, IGFBP5, CRIP1, GPI, GNS, SLC6A8, DTX4, IMPA2, SLC2A3, ENO1, PDGFC, AUTS2, UGT2A3, RALGDS, INSIG2, MT1M, CD58, SHC1, PPP1R3C, SESN1, SOCS1, COL4A6, YBX3,
GADD45B, CRLF1, UXS1, SUCLG2, HK2, FAM162A, HK1, DIXDC1, WNT5A, SCCPDH, DIAPH2, GBE1, NCKIPSD, DYNLT1, ZFP36, MXI1, CA9, GOLGA8A, RALB, DNAJB2, FAS, UBE2E3, CDK18, CHD1L, PCLAF,
MDK, RHOB, FKBP1B, KDM3A, NRN1, CAVIN2, PGM1, ERO1A, RAD54B, SELENOW, TRIM22, HOXB7, YEATS2, SCARB2, CDK2, CA2, TFDP1, HILPDA, WSB1, GLIPR1, CD99, NETO2, TMEM14A, PRKCD, ABCB6,
RAB38, CXADR, PLOD2, TUBB2A, ECPAS, PPBP, EGLN3, RBMS1, APLP2, PFN2, EPCAM, HOMER3, TM2D1, ENO2, SELENOP, KANK1, SLC2A5, ACKR3, GRIA2, KLF6, TNC, DRAM1, DDIT4, HBB, MT1H,
MTMR11, SIRPA, HOXB2, TXNIP, PFKFB3, YWHAH, RAB13, IFI44L, SLC16A1, ATP1B1, AKR1C3, CCNE2, TXN, PXN, CD164, AK4, EFHD1, HMOX1, NOL3, TMEM131, TSPAN7, MT1HL1, PFKP, SDC2, RHOA,
TYMS, ALDOC, HSPA8, FKBP5, BMPR1A, UCHL1, ANGPTL4, P4HA1, GSN, SLC2A1, CITED2, GSTA1, NDRG1, POSTN, EFNA4, NID1, ID1, RXRA, KLF9, CHN1, PTP4A1, UBE2A, ADM, TICAM1, HLA-B,
PLIN2, PLSCR3, DDR1, RNASE2, PGAM1, SNX10, TMSB15A, ANXA4, WIF1, HMGA2, JUN, BNIP3, NFKBIA, SALL1, CXCL14, SMYD2, MT1F, LOX, TP53I3, TFF3, MLLT11, GJA1, FMO5, ID2, GYS1,
IFIT1, ABCC1, ALDOA, MT1X, IGFBP2, LAPTM4B, SLC39A6, RBPJ, OLFML2A, ID3, PKM, GSAP, HIPK3, BNIP3L, SERPINA1, CAMK2N1, TNFSF10, AKR1C2, ERBIN, GCLM, MT1E, LGALS8, NDUFV2, STAT6, LASP1

Down-regulated or lower (240):
ACBD3, ACKR1, ACSL3, ADAMTS1, ADGRG6, AEBP1, AGR2, ALDH1A3, ANKRD10, APPBP2, ARF4, ARHGAP29, ARL1, ARL4C, ARMCX1, ASNS, ASS1, ATG101, ATP8B1, AURKA, BET1, BGN, BHLHE41, C6, C7,
CCL18, CCL19, CCL2, CCL21, CD84, CDK2AP2, CDK5RAP3, CDR2, CEBPG, CETN2, CFB, CHAC1, CHI3L1, CHRDL1, CLEC7A, CLGN, CLINT1, COL14A1, COMP, COPG1, CREB3L2, CRELD2, CRISPLD2, CRNN, CRY1,
CSF1R, CSF2RB, CTH, CX3CR1, CXCL1, CXCL13, CYBB, CYCS, CYP51A1, DAB2, DCN, DDIT3, DDX39A, DHCR24, DHCR7, DHDDS, DKC1, DNAJB9, DOK5, DPH2, DYRK3, EIF4E2, ELN, ELOVL6, ERG28,
FABP4, FADS1, FASN, FDFT1, FDPS, FGFBP1, FICD, FKBP11, G0S2, GATA6, GEM, GFPT1, GNG11, GOLPH3, GOLT1B, GOT1, GSPT2, GUCY1A1, GULP1, HDAC9, HERPUD1, HLA-DQA1, HMGCR, HMGCS1, HSD17B7,
HSPA13, HYOU1, IBTK, ICAM2, IDI1, IFT20, IGLL1, IL7R, INSIG1, JCHAIN, KCTD12, KDELR2, KDELR3, KIF2C, KLK10, KLK11, KPNA2, KRT10, KRT13, KRT14, LAX1, LCN2, LDLR, LIPG, LMCD1,
LPIN1, LRRC59, LSS, LTF, LXN, LYZ, LZTFL1, MAGEA3, MAGEA6, MANF, MAP9, MCOLN1, ME1, MED8, MIS12, MLF1, MMP7, MPC1, MRPS10, MS4A4A, MSMO1, MTHFD2, MTRR, MZB1, NANS,
NAP1L2, NEBL, NEU1, NPC1, NPIPB3, NSDHL, OGN, OLFM4, PAK1IP1, PDE4DIP, PDGFRL, PDZK1IP1, PEG3, PGM3, PLAAT3, PLK1, PMM2, POU2AF1, PRSS3, PSAT1, PSPH, PTGDS, QPCT, RAB36, RABGGTB,
RDH11, RNASE6, RRP12, RRS1, SAR1A, SC5D, SCD, SCML1, SDCBP, SDF2L1, SEC13, SEC24A, SEC24D, SELE, SFRP4, SGCE, SLA, SLC12A2, SLC35A2, SLC38A1, SQLE, SRD5A1, SRGN, SRP54, SRPRA,
SRPRB, ST6GALNAC5, SUCO, SULF1, SUSD4, TBL2, TDG, TFPI2, TGM2, THBS2, TIMM17A, TKTL1, TM4SF1, TMC5, TMEM214, TMEM267, TMEM39A, TPSAB1, TPSB2, TRIB3, TRIM29, TRPS1, TSPAN13, TYROBP, UBE2C,
UFM1, UGDH, VCAM1, WDR19, WDR3, WIPI1, XBP1, XYLT1, YIF1A, YRDC, ZFPM2, ZNF331, ZNF423, ZNF652, ZNF721

Gene set: UK-356618
